# PDE4B

Organism: Homo sapiens
Source: Harmonizome dataset LINCS L1000 CMAP CRISPR Knockout Consensus Signatures
Set type: gene perturbation
Association: gene-gene associations by differential expression of gene A following perturbation of gene B
Measurement: gene expression by L1000 assay

phosphodiesterase 4B, cAMP-specific. This gene is a member of the type IV, cyclic AMP (cAMP)-specific, cyclic nucleotide phosphodiesterase (PDE) family. The encoded protein regulates the cellular concentrations of cyclic nucleotides and thereby play a role in signal transduction. Altered activity of this protein has been associated with schizophrenia and bipolar affective disorder. Alternative splicing and the use of alternative promoters results in multiple transcript variants encoding different isoforms. [provided by RefSeq, Jul 2014] (NCBI Entrez Gene Database, 5142)

Increased expression (250):
TACSTD2 LTF MAP7 HOPX S100A8 LCN2 ADO SLPI S100A12 CSTA NEBL ENC1 CHI3L1 S100A9 BBOX1 S100P RNF167 SLC15A2 LYN CPA3 RFTN1 ANOS1 LAMP3 ALOX5AP H2BC5
NR2F1 MSMB CTSD SERPINB5 TRIB2 AQP3 FABP7 HMGCS1 RAD23B CAMP INHBA AGT PTK2B CX3CR1 KLK10 MARCKSL1 CEACAM6 HCLS1 CNTN1 TARP PLBD1 DDAH1 CEACAM8 MNDA CYP4B1
ITGAM BPI FCN1 MMP7 EHF RHOB DEFA4 FPR1 CXCL1 CLEC7A GUCY1A1 CLDN10 WDR7 MSMO1 TGM2 QPCT TCTA FGR HLA-DQA1 ARHGDIB YWHAH CD52 SLC39A8 IL1RN CFB
KRT15 AQP4 SLC27A2 EGR2 IGLL1 BAX HTRA1 ABHD2 FABP5 HMGB3 MMP8 PEA15 RNASE6 IFITM1 AMACR LILRA2 SLC6A14 LAPTM5 CHST15 CYP4F3 QDPR ALDH3A2 ANXA3 TYROBP CORO1A
EXPH5 OSBPL1A PTGER4 ARID4A CEMIP MUC5B IRS2 IPO7 PPM1H KLK11 SERPINA1 PTER P2RY13 FAR2 CXCL13 AMPD3 NEFH ESRP1 FXYD3 SIRPA S100A14 LST1 TMEM267 IDI1 SFTPD
AIF1 TCN1 CD84 BGN GSTA4 SORD DLD RGS4 TMEM176B CYBB CCR1 NOTCH1 AMH SLA MICAL2 FLRT3 BCL6 RAPGEF5 PSTPIP2 SCEL KCNJ15 SFRP4 IGF1 CRK MNAT1
BASP1 LXN GPM6B LY86 G6PD MPO UBE2L6 CDH11 SPON1 GALNT14 CAPN3 LGR5 ZNF652 SEL1L3 IL1B LIPG PNMA2 CCDC6 C5AR1 CLDN7 ACTN1 ALG8 PTPRO NCF2 MYB
STK38 NCF4 ZNF91 HIRA SGK1 ITGB2 SCG5 NCF1C CDK14 COPS7A MSLN TCEAL4 PLPP3 GALNT6 CTSH OLR1 FGGY RAB31 CUX2 GLUL DOCK4 AQP9 MGAM SLC34A2 EDN1
CEP15 TM6SF1 TMEM260 CD9 LAT2 KLK6 FOLR1 RUNX1 MSRB2 TCEAL1 C1QB RGCC LCP1 ID4 ALOX5 ICA1 CARHSP1 FAIM SORL1 VSNL1 CCDC81 WASL PDAP1 GFAP NIP7
P2RX5 PIP5K1A PAK1 CD81 LY96 SPOCK2 NOX4 TSPAN1 SFTPA2 TRAPPC6A GAB2 ZNF264 ALCAM MAFB CCND2 STK38L HK3 MID1IP1 SRD5A1 MLPH NRBF2 KRT5 TRIM29 HLA-DPA1 CDC42EP3

Decreased expression (250):
AKR1B10, HSPB1, TIMM22, SFRP1, APOB, PLOD2, ASPH, FGFR1, CAV1, PCK1, GNG12, ITPR3, COL15A1, PPP1R1A, GNA11, LGALS13, SYNM, FZD6, ENPP1, MXI1, ZNF395, ANXA5, IGFBP5, SKIC2, ARG2,
FABP1, ATP1B3, L1CAM, SI, GOLGA8A, IGSF3, KRT20, GABRE, GPC3, F2RL1, EEF1A2, LOXL2, IGF2BP3, ARNT2, SLC39A14, ALB, FAM13A, HOXC6, ADIPOQ, GBP2, TGFBI, HSD17B2, NLGN4X, PTGER3, SLC6A8,
PDCD4, DUSP5, UAP1, GUCA2A, AFP, COLEC12, SRPX, CIDEC, DLX5, RNPS1, SPINK1, CHP2, TMX4, ATP2B1, MDK, GLS, TWIST1, S100A7, BCHE, APOC3, CSGALNACT1, MATN2, MIA, LTBP2, SEPTIN10,
TM4SF4, TPM2, PFKFB3, AHSG, PMEL, PCGF2, NVL, LRRFIP1, AHNAK, ADGRG6, DCT, MEP1A, LMNA, AIM2, NR4A2, MIR22HG, PLIN1, EIF5B, GOLM1, WBP1L, PDE10A, LOX, GYG2, S100A10, INPP5A,
APOH, TAX1BP1, YES1, BMP2, H2AZ2, HOXB7, RUFY2, CNOT7, SYCP2, ATF3, COL6A2, BTG3, FCGBP, ADAMDEC1, EGR3, GNG11, TMEM255A, SLC26A3, ACKR1, UBE2E3, TRIB3, RPS6KA5, SMAD3, CALML5, PDGFRL,
GALNT10, SRC, IGFBP1, SEMA3C, APOA2, LGALS4, NID1, MTA1, PLCE1, CCL21, DES, DUOX2, MAB21L2, ACKR3, BMPR1A, F3, THBS4, PAFAH1B1, SIRT3, NPTX2, STC1, NTS, BPHL, F13A1, TSPYL2,
TAC1, LEP, PTPRH, SEMA6A, DEGS1, TFF2, NR5A2, FGB, ALDOB, MTUS1, B4GALT3, FIS1, ENAH, PYGL, DDR2, SLC30A10, COQ8A, PAK6, TM4SF20, TJP3, ZBTB18, TCP1, HAPLN1, CHN2, DCHS1,
SNAP23, ERBIN, GCNT3, S100A4, FABP6, PFN2, MAFG, HMGB2, PENK, ITGAV, COL2A1, FBLN1, CRYBG3, MDFIC, APOA1, ARHGAP29, RRP12, ROBO1, DHRS11, OLFM1, SUN1, KCTD5, APOA4, MT2A, NDRG1,
SRSF11, FGFR2, AFF1, ORC1, COL11A2, HOMER1, JAM3, MAN2A1, EMP3, PMEPA1, PTGES3, MAP3K3, PABPC3, STAT5A, TCOF1, MPPED2, AMIGO2, AGPAT5, TRPM4, WWP2, LIPF, MBNL1, PPARG, FBXL12, ITGA10,
SRSF7, NMT2, CCT3, BTNL8, PLLP, BST2, EGLN3, TNC, ANPEP, PLA1A, AQP8, MS4A12, DGKD, EXOSC7, MT1F, WTAP, PER3, TUBB2A, TMBIM6, TMEM45A, PHLPP2, ST3GAL1, ECI2, NANOG, LTBP4

Link: https://ncbi.nlm.nih.gov/gene/5142
